# Prochlorperazine

Organism: Homo sapiens
Source: Enrichr library LINCS L1000 Chem Pert Consensus Sigs
Set type: genes differentially expressed after treatment with a drug or compound
Resource: https://maayanlab.cloud/sigcom-lincs/#/Download

Up-regulated or higher (246):
ACACA, ACADVL, ACAT2, ACO1, ACSL1, ACSL3, ADGRG1, ADIPOR2, AFF1, ALCAM, ALDH1A3, ALOX15B, ALOX5, ANOS1, ARNT2, ATP8A1, BCL2A1, BEX3, BGN, BID, C2CD2, C4BPA, CAST, CBS, CCNF,
CCNG2, CCNL2, CD40, CD55, CD9, CDC20, CDC25B, CDK19, CDK5RAP3, CHIT1, CLEC7A, COL5A2, COLEC12, CRISPLD2, CRYBG1, CSF2RB, CST6, CTSA, CTSH, CYP1B1, CYP51A1, DBI, DCSTAMP, DDAH1, DHCR24,
DHCR7, DKK3, DNAJA3, DPP4, DPYSL2, DPYSL3, DRAM1, E2F8, EGR2, EIF1AY, EIF5A, ELOVL6, EMP2, ENOPH1, EPHX3, ERBB3, ERG28, EXT1, FADS1, FADS2, FAM13A, FAM50A, FANCI, FARP1, FASN,
FBP1, FBXO11, FDFT1, FDPS, FGG, FLRT3, FOXN3, FZD2, G0S2, GAS7, GDF15, GNAS, GOLT1B, GPNMB, GREM1, GSPT2, GULP1, HBB, HELLS, HMG20B, HMGCR, HMGCS1, HNRNPDL, HOPX, HSPA1A,
HSPA6, HSPH1, HTATIP2, IDE, IDH1, IDI1, IFI30, IGF2BP3, IGFBP5, IL1RN, IMPA2, INAVA, INSIG1, IRAK1, IRS2, KCNJ15, KCNJ16, KDM5D, KIF18B, KL, KYNU, LAMP5, LAT2, LDLR, LDOC1,
LGALS1, LMO2, LMO3, LPIN1, LRIG1, LRP8, LSM5, LSS, LY96, MACF1, MAFB, MAGEA3, MAP3K5, MAT2A, MBOAT7, MET, MICAL2, MKNK2, MMP2, MNDA, MSMO1, MYBL1, NADK, NAV2, NFE2L3,
NKX2-1, NOTCH2, NOTCH2NLA, NOX4, NRGN, NSDHL, NTRK2, NUAK1, NUDT9, NUP85, OGT, ORC1, PARP8, PBX3, PDZK1IP1, PGD, PGGHG, PHF10, PLA1A, PLAAT3, PLBD1, PLIN2, PLXNA1, PLXNB2, PNN,
PPL, PPP3CA, PSAP, PTPN13, PXDN, QKI, RAD54L, RBM26, RERE, RFX5, RGS17, RPS4Y1, RPS6KA2, S100A12, SC5D, SCD, SCEL, SDC1, SEMA4D, SERPINA1, SFRP1, SFTPA2, SFTPB, SFTPC, SFTPD,
SGK1, SIRPA, SIRT3, SLC12A8, SLC19A1, SLC1A1, SLC2A6, SLC34A2, SLC35E2B, SLC47A1, SLC6A14, SLC9A6, SLCO3A1, SLCO4A1, SLCO4C1, SOAT1, SPARC, SPOCK1, SPON2, SQLE, STIL, TACSTD2, TFPI, THBS2, THY1,
TIMP1, TIMP2, TKT, TM7SF2, TMEM158, TMEM63A, TMEM97, TNFRSF11B, TPP1, TPSAB1, TRIB3, TRIP6, USP25, VCAN, WASF1, ZC3H13, ZHX2, ZMYM2, ZNF106, ZNF117, ZNF217

Down-regulated or lower (247):
COX7B, SI, NAT1, AKR1B10, IL6R, CDH17, TGFBR2, ZNF274, CDC42, CD34, SMTN, BRD2, CNN1, COX7A2, SLC26A3, TRH, LTF, PIGR, MECOM, KLF2, CYP1A1, GPA33, C1QA, STMN2, DCTPP1,
ATF3, TIPRL, STK10, SLCO2B1, GUCA2A, FABP5, CLCA1, UBL5, DHRS7, ABCB1, JAG1, CLIC5, BTG1, PLAT, GMFG, TF, ID4, TNFAIP3, TRAF3IP2, EMX2, PLA2G2A, TOB1, ADIRF, CCDC68, CCNB1,
NDUFS4, WT1, SCGB2A1, SPINK4, TDP2, SPARCL1, PCK1, MLF1, SRPX, A2M, FCGBP, EFHC2, C3, KRT81, RHOB, KRAS, CXCL1, SDHAF3, TSPAN13, STK26, DNASE1L3, BAALC, CLU, PIR, LAPTM4B,
MS4A12, KRT14, DSP, IGFBP2, SLPI, PITX1, CD74, C1QB, PI3, CHL1, WASHC3, TFF1, SOSTDC1, AGR2, SST, ADAMDEC1, SORBS2, FAM171A1, SLC26A2, PRL, MUC2, SCRG1, MAFF, GPM6B, PLK1,
ST6GALNAC2, MEP1A, EGR1, GSN, NCAM1, TXNDC9, HMGCS2, MAB21L2, CCDC59, COX6A1, TMOD1, HIPK3, UPK1B, CHI3L2, HPGDS, JUN, ACTG2, KRT23, RGS10, DLK1, DES, SELENOP, MCAM, FOSB, CD69,
PRR5L, SPP1, ECI2, FXYD6, NDUFAB1, ITM2C, SPON1, KRT5, CXCL3, RBP1, APOC2, HEBP2, COG7, SOX17, HAMP, PTGER4, SORBS1, FGF9, AKR1C3, S100P, RPP40, LGALS4, DIPK1A, AQP8, TPD52,
PCOLCE2, DCUN1D4, A1CF, MUC5B, TRAF5, PLAC8, ZNF423, KRT20, HEPH, CYTL1, TMEM14A, EMP1, TRIM36, ISG20, HSD11B2, CLEC3B, DHRS11, SOX9, SH3BGR, NDUFB7, PKP2, ABCG2, TMEM47, ADAM28, IFI27,
DRC9, KLF4, ZG16, CYB5R1, SAT1, SUB1, RNASE1, ADH1C, SPTBN1, PPP1R15A, BCHE, VAMP8, RPL26L1, EFHD1, STAB1, FABP4, UQCRQ, PDLIM1, KRR1, ESR1, KIAA0040, JUNB, PTP4A1, PLEKHF2, MYB,
COL2A1, ITGB4, DACH1, ABCG1, GPX2, CXCL8, TOX3, PJA2, THBS1, TUBB2A, SERPINA3, TXNIP, ETHE1, GAPDH, RCAN1, SLC44A4, SNAI2, RCAN2, TFF3, PEG3, SLC22A5, IKZF1, CXCL2, MATN2, ACSL5,
E2F2, CEACAM1, IFITM1, FABP1, ID3, GRIA2, MAGED2, LIMK2, MYLIP, FAM107A, TMEM231, MBP, MPPED2, COMMD10, HIGD1A, PROM1, CLCA4, PXMP2, LYRM4, NFKBIA, EPHX1, TSPAN7
